Organism: Homo sapiens
Source: CM4AI KOLF21J CRISPRi Gene Perturbation Atlas, Harmonizome

Up-regulated genes (283):
AADACL3, ABHD15, ACTL10, ACY3, ADAM29, ADAMTSL5, ADGRF5, ADTRP, AEBP1, AIDA, AIPL1, ALAS2, ALPK3, AMER3, ANKRD33, APOBEC3D, APOBEC3H, ARHGAP9, ARMCX3, ASB17, ATP13A4, ATP6V1H, ATP8B4, BIRC3, BPNT1,
BTG4, C15orf40, C15orf62, C3orf80, C9, C9orf152, CA1, CA6, CACNG3, CAD, CALML6, CAPN14, CAPSL, CARNS1, CATSPERT, CCDC197, CCDC88B, CCL22, CD300LF, CD48, CDSN, CELF3, CENPN, CHIT1, CHRDL2,
CIDEA, CITED1, CKB, CKM, CLEC5A, CLIC5, CLTRN, CNGA4, COL15A1, COL19A1, COL6A6, COX7A1, CPLANE2, CREB3L3, CRYGB, CTNND2, CTRB1, CXCR2, CYP2A6, CYP2F1, DAPL1, DBX2, DIO1, DLX4, DOCK4,
DOHH, DOK2, DSC1, ECD, ENTPD8, EPCIP, ERGIC1, ETV3L, EZHIP, F2, F2RL2, FBXO43, FGD2, FGF5, FIMP1, FOXG1, FOXR1, GABRB2, GAGE10, GAL, GALP, GARIN1A, GBP4, GGTA1, GH1,
GHRH, GIMAP4, GJA9, GLRA2, GLYATL1B, GMCL1, GNA15, GPC3, GPHA2, GPKOW, GPR52, GPR62, GPSM3, GPT, GREM1, H4C12, H4C14, HES1, HIGD1C, HK3, HPX, IDI2, IL10RB, IL1A, IL1R2,
IL23R, IL2RA, ITGB2, ITK, JAML, KIAA0825, KLK14, KNG1, KRT15, LAX1, LIPC, LIPK, LRRC42, LST1, MAF, MAP3K7CL, MAP3K8, MAP4K4, ME1, MEF2D, MMP10, MPO, MRPS9, MS4A6A, MTHFD2,
MTHFD2L, NAA11, NAT2, NEIL1, NGFR, NKX6-1, NOLC1, NPIPA3, NPIPA9, NRN1L, NSMF, NSRP1, NUDT18, OLIG1, OPRL1, OR10A3, OR10G3, OR1C1, OR2A25, OR2G6, OR2Y1, OR52N5, OR6B1, OTP, PADI6,
PARVG, PAX7, PDE6G, PDIA2, PDZD9, PEAK3, PKD2L1, PLA2G4D, PLA2G5, PLCD4, PLCZ1, PLEK2, PLN, PML, PNLIPRP3, PNMA8B, PODXL, POTEF, POU2AF1, POU4F2, PPP1R3A, PRAP1, PRDX1, PRH2, PRR15L,
PSD2, PTGER1, PTPN3, PTPN7, QTMAN, RAB7B, RASL10A, RBP2, RELN, RHEX, RHOT1, RNASEH2A, RPEL1, RPL3L, SBSN, SDR9C7, SELL, SEPTIN14, SKIL, SLA, SLC15A5, SLC16A7, SLC22A10, SLC22A13, SLC41A2,
SLC52A1, SLC6A18, SLC6A7, SMIM23, SMIM35, SMIM43, SNAI2, SOWAHB, SPAG8, SPEGNB, SPINK6, SRGAP2C, SRL, STX11, STXBP6, SV2C, SYCE3, TAS2R43, TBXT, TDRD1, TGFBR2, TGM4, TGM6, TKT, TLE4,
TM4SF19, TMC8, TMEM229A, TMEM270, TNFRSF9, TNFSF10, TNFSF15, TRIM23, TRIM72, TRPC7, TSC2, TSKS, TSPAN32, TSPAN9, TSSK1B, TST, TUBA4B, TYROBP, UBA7, UGT3A2, VCX, VWA3B, WNT10B, WNT9B, ZAP70,
ZBTB14, ZDHHC14, ZFP92, ZNF226, ZNF420, ZNF441, ZNF474, ZNF593OS

Silenced gene: TBL1XR1
